LJP005 BT20 24H-PF-431396-10
Homo sapiens, Enrichr library LINCS L1000 Chem Pert

Set type: genes differentially expressed after treatment with a drug or compound
Resource: https://clue.io/

Up-regulated or higher (59):
AZGP1, GAGE3, RGS5, EIF4G3, LRPAP1, CPE, PDLIM3, CDC5L, SEL1L3, LDOC1, TCF4, TMSB15A, ELN, SORT1, IER3, TUSC3, ALB, ERBB4, TYROBP, GUSBP3, IFRD2, ANOS1, BEX1, ID4, CXCL8,
CCL20, SDC2, ESR1, SCGB2A1, EGR1, RAMP1, STEAP1, LYZ, MAN2B1, DST, AP3S1, ENPP2, REEP5, ENO2, NR4A2, EML1, UQCRB, FUCA1, ITGBL1, GPNMB, RBP4, SCD5, DUSP1, SCD, KIAA0485,
MEIS1, CCN1, FOS, MMP9, ADH1B, STC1, CES1, BGN, LIPA

Down-regulated or lower (84):
LY6D, MKNK2, ATP1B1, FBL, CENPA, KRT14, AURKA, PCNA, KPNA2, HMGB2, RACGAP1, TOP2A, HOXB7, USP10, FHL2, KRT7, IGKC, EIF6, TP53, SCAND1, CPNE1, PRC1, CCNB2, PROM1, DNAJB1,
PKP1, TFAP2C, UBE2C, MKI67, HSPA1A, HOPX, HMG20B, SMC4, TPX2, IMPA2, CDH1, TRIM16, DSC3, XPO7, SLC5A6, SMAD3, KRT6B, CSE1L, NUSAP1, SF3B3, CLTC, RAE1, SLC16A3, NAV2, WWTR1,
GABRP, SLC2A1, OLFM4, CDC20, SYNCRIP, CALML3, NRIP1, CCNA2, FABP7, B4GALT5, MAGEA3, ABL1, FOXO3, EN1, ATMIN, PRMT1, TPD52L1, ERBB2, GPX2, BLCAP, MYBPC1, MALT1, CDC25B, STIP1, S100P,
PLK1, COA3, H2AX, FSCN1, KLF5, FCGBP, RARRES1, UBE2S, PEG10
